Gene set: Right Ventricles Ezh2-Deficient Hearts GSE34274 1
Species: Mus musculus
Database: Enrichr library RNAseq Automatic GEO Signatures Mouse
Study: GSE34274
Set type: genes differentially expressed between conditions of a GEO RNA-seq study

Up-regulated or higher (250):
GM10800, Rmi2, Mt2, Gm28661, Klkb1, Apod, GM10719, Slc39a2, GM21961, 4921509O09Rik, Lman1l, Lrp13, Myl1, Arl5c, Tnk1, Gm10146, RP23-154H18.2, Gm29000, Ddx3y, Gm9443, Acyp1, Commd3, Thbs4, Gm10132, Adamts20,
D8Ertd738e, Timp1, Cmc1, Atp6v0a4, Rps17, Dio2, Rpl31, H2-Q4, Dbi, Lsm6, Nap1l5, Npffr1, Rps26, B2m, Gm29666, B4galt3, Gm29216, Gbp6, Kdm5d, Vgll2, Gm10709, Ccdc62, H2-Q7, Eny2, Tgfb2,
Gm4149, Col8a1, Rps13-ps1, Sem1, Rnaseh2c, Ndufb3, Polr2k, Sap18, Gm15515, Ccl19, GM17571, Rpl23, Coxfa4, Gm2810, Snrpg, Oas1g, Tmem140, Gbp4, Hspb1, Chchd1, Pla2g4a, P3h2, Nlrc3, Mrpl41, 1810049J17Rik,
Prkn, Dkk3, 1810009A15Rik, 2310002L09Rik, Serf1, Dnajc2, Pdcl3, Tcea1-ps1, Gm4297, Mrps33, Nppb, Nudt2, GM21833, Sypl2, Shisa3, Grm5, Rps20, Mgst1, Slx1b, Pin4, Ap4s1, B4galnt1, Abracl, Il18bp, Hcfc1r1,
Tchhl1, Nppa, Gm29423, Gm14667, Abra, Ccdc138, Lgals3, Cdkn2a, Eif2s3y, Plcd4, Cnksr1, Ankrd45, Procr, Polb, Dpm1, Ccl8, Postn, Fmo2, Sdhaf3, Ano5, Gm14226, Eif2s2, Lsmem1, Xirp2, C1galt1c1,
Tmem258, Cryab, Nupr1, Ankrd1, Ltbp2, Prg4, Tmsb4x, Polr2j, Cdo1, Tspan17, C7, Gm28844, Ss18l2, Csn1s2b, Gm11214, Mr1, Gsta1, Serpina3n, Mgp, Cytl1, Ypel5, Sat1, Fra10ac1, Irf1, Map1a,
Edn3, Ptprn, Sass6, Siglecl2, Nrn1, Tbca, Tnni1, Mmp3, Ankrd37, Gm12222, Krt18, Cfap36, Lbp, Gm6055, Acta1, Crlf1, Ahnak2, Ctcfl, Mrpl33, Acyp2, GM10801, Gvin-ps2, Gsta5, RP23-296K6.1, Slc24a2,
Casp12, Fxyd5, Ttll7, Cpxm2, Ier3ip1, G530012D18Rik, Gm28437, Habp2, Cox19, Crip1, Rpa3, Itgbl1, Rps2-ps10, Tnnt1, Polr2l, Ugt1a6a, Uchl1, Zfp938, Tgtp2, Rasgef1a, Dpep1, Slirp, Myot, Prune2, Tbx15,
Gm19087, Gm6316, Tmem38b, Col12a1, Rps3a2, GM10720, Gm13092, Iqcb1, Rpl9-ps6, Fhl1, Sh3bgrl3, Snapc5, Ddit3, Rps3a3, Shisa4, Six1, AC132444.6, Sncg, Zc3h12a, Zbtb44, Klf13, Mif, Comp, Or5au1, Cyp1a1,
Hspa1l, Id2, Serpinb1c, Ctla2a, Ncbp2, Atp5if1, Pck1, H2-Eb1, 1110059G10Rik, H2-Q6, Uty, Pomp, Cilp, Agap2, Stra6l, Il17re, 1500009L16Rik, Rps23, Cd200r3, Arpc5l, Fhl3, Ms4a4d, Gm14631, Coq7, Rps12-ps3

Down-regulated or lower (250):
1700003E16Rik, 5830417I10Rik, A930018M24Rik, Abcb10, Acacb, Acot1, Acss1, Adamts12, Adamts7, Adamtsl3, Adcy9, Adhfe1, Adra1b, Adrb1, Ago2, Agpat3, Agtpbp1, AK157302, Amd2, Ampd3, Angptl4, Anks1, Apln, Aqp1, Aqp4,
Arfgef2, Arhgap20, Arhgef17, Asb15, Atf3, Atrnl1, B4galt1, Baiap2l1, Bckdhb, Bicral, Bloc1s2-ps, Btg3, Ca14, Cand1, Ccdc8, Ccnf, Celsr1, Celsr2, Ces1d, Cmtm4, Cnksr3, Col3a1, Col5a1, Col6a3, Corin,
Cpn2, Cpt1a, D2hgdh, Dclre1b, Dip2c, Dpysl4, Dsg2, Dusp5, Efhd1, Egflam, Eif2s3x, Emilin2, Enc1, Entpd5, Hlf, Ephb1, Epn3, Ern1, Fbp2, Fbxo21, Fem1b, Fgf13, Fhip1a, Flvcr2, Fndc1,
Fosl2, Foxk2, Frem2, Frmd4a, Fzd8, Gal3st3, Gdpd5, Gfra2, Gja3, Gm10163, Gm10273, GM21967, Gm2399, Gm28374, Gm6222, Gm8113, Gm8116, Gm8451, Gm8730, Gm9794, Gon4l, Gpam, Gpat3, Gpt2, Grip2,
Grk3, Gtf3c4, H2bc21, Hectd4, Helz, Hmgcs2, Hsbp1l1, Hspa5, Hyou1, Igf2, Iho1, Impa2, Irs1, Irs2, Isoc1, Itga6, Kbtbd12, Kcna1, Kcnb1, Kcnd2, Kcne1, Kcnip2, Kcnj11, Kcnn2, Kdm5c,
Kdm6a, Kit, Klhl30, Klhl33, Klhl38, Kmt5c, Lmnb1, Lmtk2, Lrat, Lrrc15, Lrtm1, Ltbp1, Lypd8l, Mamld1, Mest, Mlycd, Mmd, Mogat2, Mreg, Mrpl48-ps, Myocd, Ndst1, Ndufb6, Nedd4l, Nfatc3,
Nhsl1, Nkx2-1, Npc1, Nrep, Nt5c1a, Nup210, Osbpl3, Pank1, Papln, Paqr9, Pcdh19, Pdk4, Pdzd2, Per1, Pex14, Pgcka1, Phf8, Phlpp1, Pla2g5, Plin5, Plxnb1, Ppargc1b, Ppp1r10, Ppp1r3d, Prepl,
Prmt2ip, Prnd, Ptgfrn, Ptprf, Pxdn, Pygb, Qsox2, Ramp1, Rcor2, Ret, Rgma, Rpl17-ps8, Rpl28-ps1, Rpl3l, Rpl6l, Rps16-ps2, Rps7-ps3, Scd4, Scn4a, Sema6c, Serinc5, Setbp1, She, Siah2, Sik1,
Slc17a7, Slc22a5, Slc25a22, Slc25a34, Slc25a42, Slc26a6, Slc36a2, Slc38a1, Slc38a3, Slc41a1, Slc7a1, Sorcs2, Sort1, Spata2, Sptb, Srcap, Srgap1, Stk39, Tacc2, Tbc1d16, Tbc1d24, Thada, Tmem164, Tmem64, Tmem82,
Tmem94, Tmem98, Tob2, Tomm20l, Tox, Tpt1-ps3, Trib2, Trip6, Ttc28, Ttyh3, Ubiad1, Ucp2, Ucp3, Upk3b, Vgll4, Vhl, Whrn, Wnk2, Wnk4, Wnt5a, Ythdf1, Zfp319, Zfp395, Zfp526, Zzef1
